Down syndrome DOID-14250 human GSE19681 sample 1066
Homo sapiens, Enrichr library Disease Perturbations from GEO

Study: GSE19681
Set type: genes differentially expressed in disease samples or models against controls
Resource: http://www.ncbi.nlm.nih.gov/geo/

Up-regulated or higher (280):
AARS1 ACTB ADAM8 ALDOA ALPP ANAPC16 ANXA1 ARF4 ARL4A ARPC3 ATP2B1-AS1 ATP5F1C ATP5MJ BEX1 BNIP3 BNIP3L C16orf54 C21orf91 CA2 CALR CAPNS1 CAT CCL4 CCNG1 CD55
CD69 CDC5L CDYL2 CERS2 CGA CITED2 CKS2 CLC CLCA1 CLIC1 CMBL CNRIP1 COLCA1 CREG1 CRELD2 CSF2RB CTSW CXCL8 DCAF6 DDIT3 DDIT4 DDX21 DHRS3 DLC1 DNAH3
DNAJB1 DNAJB11 EEF1A1 EEF1A1P9 EEF2 EGR1 EGR3 EIF2A EIF2AK1 EIF5A ELF1 EMP3 EPB41L4A-AS1 ETS2 FAM117A FCER1A FKSG49 FLNA FOSB FXYD5 GADD45A GAPDH GARS1 GATA1 GATA2
GHRH GNA15 H1-0 H1-10 H1-2 H2AC19 H2AC4 H2AC6 H2AC7 H2AC8 H2BC10 H2BC12 H2BC21 H2BC4 H2BC5 H2BC6 H2BC7 H2BC8 H3-3B HBG2 HDC HERPUD1 HIF1A HILPDA HNRNPA1P10
HSD17B11 HSP90AB1 HSP90B1 HSPA1A HSPA1B HSPA5 HSPA8 HUWE1 HYOU1 IL1B IL2RG IRX1 JUN JUNB JUND KLF6 KYAT3 LCP1 LDHA LOC100287628 LOC100507328 LOC100507625 LOC100996255 LOC283112 LYL1
MAGED1 MALAT1 MANF MAP2K3 MAPK6 MID1IP1 MIR4435-2HG MIR663AHG MKNK2 MPP1 MPST MT-ATP6 MT-CO1 MT-CO2 MT-CO3 MT-ND3 MT-ND4 MTHFD2 MYADM MYDGF MYL12A NACA4P NAMPT NCOA4 NEAT1
NET1 NFIL3 NFKBIA NFKBIZ NPM1 NR4A2 NT5C3A OAZ1 OCIAD1 OPHN1 OSTC P2RX5 PCLAF PDCD10 PDIA3 PDIA4 PDIA6 PFN1 PHB2 PIM1 PLAC8 PLIN2 PLP2 PMAIP1 PNO1
PNRC1 PPFIBP1 PPIB PPP1R15A PRG2 PRR11 PSMA1 PSMA6 PSMG1 PTGER4 PTGS2 PTPRC PTX3 R3HDM4 RACK1 RBMX RECK RGS2 RHAG RHOG RILPL2 RNF182 RPL10 RPL13 RPL22L1
RPL23A RPL31 RPL32 RPL34 RPL39 RPL41 RPLP0 RPS12 RPS14P3 RPS18 RPS2 RPS23 RPS26 RPS28 RPS29 RPS3 RPS4Y1 RPS6 RTRAF S100A4 SAT1 SDC4 SDCBP SDF2L1 SEC13
SEC61G SELENOK SERP1 SERPINB1 SGK1 SLC25A16 SLC2A3 SLC35B1 SLC35D4 SND1 SNHG1 SNHG15 SNHG8 SNRPA SNX5 SOSTDC1 SOX4 SPCS3 SPRY1 SREBF1 SRP19 STAM STAT5A STING1 TAF1D
TAGLN2 TARP TCTN2 TESC TFRC TGFB1 TMBIM1 TMED7 TMEFF2 TMEM135 TMSB4X TNFAIP3 TP53INP1 TPI1 TPSAB1 TPSB2 TRGC2 TRIM4 TSC22D1 TSPYL2 TUBA1A TUBA1C USP20 VAMP7 XBP1
YWHAG ZFAND2A ZFP36L1 ZNF146 ZNF706

Down-regulated or lower (320):
ABHD17A, ACE2, ACTG1, ADAR, AHR, ALDH1A1, ANKRD29, ANKRD39, ARF6, ARHGDIB, ARPC2, ATF4, ATP5F1B, ATP5F1E, ATP5MC2, ATP5ME, ATP5MG, ATP6V0C, ATP6V1F, AZU1, B2M, BASP1, BAZ1A, BRD2, BRPF1,
BST2, BTF3, CALM2, CAP1, CCND2, CCT5, CD3D, CD44, CD63, CD74, CD81, CD99, CDC42, CDK2AP1, CEBPB, CFD, CFL1, CHCHD2, CHSY1, CIRBP, CLEC11A, CMTM6, COL11A1, COX4I1, COX6A1,
COX6C, COX8A, COXFA4, CRISP3, CRNDE, CST3, CST7, CSTA, CTCF, CWC15, CXCR4, CXXC5, DAD1, DAZAP2, DDX5, DHX15, DHX9, DKFZP586I1420, DNASE2, DNMT1, DYNLRB1, EEF1B2, EEF1D, EEF1G, EIF1,
EIF3D, EIF3E, EIF3H, EIF3L, EIF4A2, EIF4G2, ERH, ERP29, FAM107B, FAU, FTH1P5, FTL, GABARAP, GIT1, GLIS2, GOLGA8A, GOLGA8B, GOLGA8H, GPX1, GRB2, GRN, GTF2IP1, GTPBP3, H2AZ1, H3P6,
H4C3, HBA1, HBB, HBD, HLA-A, HLA-B, HLA-C, HLA-DPA1, HLA-DQA1, HLA-DRA, HLA-DRB1, HLA-DRB3, HLA-DRB5, HLA-DRB6, HLA-E, HLA-F, HLA-G, HLA-J, HMGN1, HMGN2, HNRNPA1, HNRNPA3, HNRNPAB, HNRNPH1, HNRNPH3,
HNRNPK, HOXA5, HOXA9, HSP90AA1, HSPB1, ID2, IFI27, IFITM2, IGFBP7, IMPDH2, ITM2A, KANSL2, KIF5B, KLF10, KLHL21, KLRB1, LAPTM4A, LAPTM4B, LAPTM5, LASP1, LGALS1, LIN7C, LINC01002, LMO2, LOC100133583,
LOC100510649, LUZP6, LYZ, MACROH2A1, MARCKSL1, MEFV, MIR1244-3, MORF4L1, MT-ND2, MT-ND6, MT1H, MT2A, MTCH1, MYL6, NACA, NAE1, NAP1L1, NBPF11, NBPF15, NDUFA12, NDUFB2, NDUFB9, NDUFC2, NDUFS5, NDUFS6,
NHP2, NME1-NME2, NOP10, NOP2, NOP53, NXF1, OAT, OSBPL8, PABPC1, PABPC3, PABPC4, PAN3, PCNA, PFDN5, PI4KAP1, PKD1P1, PLD3, POLR2B, PPA1, PPDPF, PPIA, PPP1CC, PPT1, PRDX1, PRKAR2B,
PRSS2, PSAP, PTGES3, PTMA, PTMAP5, PTPRO, PTTG1IP, RBM39, RCC2, RFLNB, RGPD8, RLIM, RNF139, RNPS1, RPL11, RPL14, RPL15, RPL18, RPL18AP3, RPL19, RPL21, RPL22, RPL23, RPL24, RPL27,
RPL27A, RPL29, RPL3, RPL30, RPL35, RPL35A, RPL36, RPL36A, RPL36AL, RPL38, RPL4, RPL5, RPL6, RPL7, RPL7A, RPL8, RPL9, RPLP0P6, RPLP2, RPN2, RPP40, RPS11, RPS13, RPS15, RPS16,
RPS17, RPS19, RPS20, RPS21, RPS24, RPS25, RPS27A, RPS3A, RPS5, RPS7, RPS9, SATB1, SCHIP1, SETD1B, SFPQ, SKP1, SLC25A3, SLC25A36, SLC25A5, SLC25A6, SLC75A1, SMIM3, SMYD3, SNHG6, SNRPD2,
SPINK2, SRGN, SRP14, SRP9, SRSF2, SRSF9, SSR4, STMN1, STOM, SUMO2, SUMO4, TDRD9, TMA7, TMSB10, TNPO1, TOMM6, TOMM7, TOP2B, TPT1, TRA2B, TRIM8, TRMT5, TRPM4, TXNDC5, TXNIP,
TYROBP, UBA52, UBC, UBE2E3, UNC5B, UQCRB, UQCRFS1, UQCRH, VDAC2, VIM, VIPR2, VSIR, WDR45B, WDR82, XIST, YBX1, YTHDF1, YTHDF2, YWHAQ, ZNF835
